Organism: Homo sapiens
Source: Harmonizome dataset LINCS L1000 CMAP Chemical Perturbation Consensus Signatures
Set type: small molecule perturbation
Association: gene-small molecule associations by differential expression of gene following small molecule perturbation
Measurement: gene expression by L1000 assay

Increased expression (299):
TIMM22, CASP10, TLR4, NOX1, ST6GALNAC2, SSX7, NFATC4, USP7, MAGEA8, MYH10, TEX15, NYNRIN, KRTAP1-3, ZBTB38, RPS4Y1, DIPK1A, SALL2, TNFSF18, BEX1, CACNA1H, ZNF749, UBASH3A, CCT5, INSL5, DEXI,
INHBC, LRRC75B, C10orf88, GABRB2, TMEM147, SHMT1, ATF7, KPNA1, ID4, CHPF2, NRTN, CROCCP3, AKR1C3, TRIM17, CCDC30, IQCK, AKR1B1, CNGA1, IGFBP7, NPAS3, LETM1, LYRM4, CRCP, SLC7A10, NXN,
IL17A, KLHL29, PNMA8A, ZNF783, METRN, NDUFAF3, TRIM62, NCAPG2, DNAJC16, IL26, PBRM1, SPART, KCNN3, CPM, TNPO2, CHMP2A, CYCS, AGAP1, MFGE8, SLC6A9, HOXB9, DLD, NUDT7, ALPK3, TAX1BP1,
THADA, SIX6, CCDC106, MLLT3, RUFY1, COG5, FLT4, DNAAF5, LARS2, SLFN12, HNRNPA3P1, ZNF185, CDKN1B, SLC1A6, TAF6, CCDC33, NINL, TMC7, FLI1, NRCAM, EDA, NOTCH3, GPR52, CRHR1, EMID1,
TEAD3, ZNF155, ADGRL1, IL2, RAB22A, SPA17, AP4E1, NIN, SREBF1, INPP4B, KLHL27, KCTD14, RALGAPB, TMX2, PUS7, PI15, CHST7, NXPE3, HTRA1, MED27, NPY1R, NLGN3, RPL36AL, CHIC2, ABLIM1,
PRKAR1B, AKR1B10, EDIL3, USP4, CHD7, MS4A12, HNRNPAB, PANK4, TIMM50, EMX2, PCDHGB4, PRDM13, NRSN2, CDX2, C5AR2, DDX52, NEDD9, AGK, ZNF132, FIRRM, RABL6, AGMAT, FOXG1, CPED1, CADM4,
NOP14, GIMAP5, PRORP, OPN3, DRC11, EPHA1, MAP2, KRT12, PAM16, ART4, WDR77, FZD9, TUBG2, HEG1, RXRA, CLCA1, EMP2, DBF4B, POU3F2, ZNF154, CRABP1, RAB31, MAP2K4, CSTPP1, TNMD,
ZNF41, PPP3R1, ANTXR1, HMGB1, SDHAP1, CDH2, NKX2-1, TNFRSF21, GNGT1, ABCB4, DMWD, TRMT9B, EXOC2, ADGRV1, AVPR2, KCTD13, GNAT1, RREB1, OGFOD1, SNTB2, CDA, SPAG16, GRAMD2B, ZNF493, THSD4,
UNC13A, SPIN2A, BCL2L11, MXRA8, GRM3, MRPL44, GABRB1, VPS35, IPO5, CRYGA, OTOR, TLN1, DCAF10, CELSR3, TNFRSF17, BIN3, SATB2, IL9, DAAM2, LSM4, CELSR2, SOX2, EPS8L1, RANBP3, CEP41,
AGPAT4, HSD17B11, DLEC1, GALNS, PPP2R5D, KLHDC10, NME4, IPO13, NQO2, PDX1, ITGB1BP1, NOL6, TACC1, PCDH17, C21orf91, SMURF1, PMPCB, CENPI, MFAP5, NYX, TFB1M, FADS1, OPN1SW, TENM1, FJX1,
LOC283683, LMO3, KIF3B, NUDT21, ITGB8, GCDH, PLEKHM1, FBXO38, NR2C2, RAB28, TPCN1, ADGRF5, OR2W1, TRO, GPATCH8, COL4A5, RBM28, IFT140, MYCT1, NPPB, NME1, PDE9A, DHPS, SULF1, TLE1,
CEBPB, WHR1, NEIL3, CHST12, GRIA3, IRS1, UTP20, UMOD, RNF40, SPRY1, GTF3C1, DCLK2, STRN4, HIF3A, MARK4, MPDU1, PPP1R13B, CAPN9, CENPO, TMOD3, FOXN3-AS2, ST3GAL4, RABGAP1, PCSK2

Decreased expression (271):
C2CD5 EIF5 LSM5 SUPV3L1 HSPA8 PRKCH DCAF6 MT2A LCP1 PCF11 NUSAP1 RAB17 NUDT9 GYG1 RHBG SLC2A5 IRAG2 H2AP MYD88 MEP1B WASHC4 RAB29 COQ8A TMEM87A RAP2C
RPL35A TCL1A GCHFR SMPDL3A PPIB CD53 CCNI HNRNPH3 SERHL2 NLRP2 PRAMEF12 C6orf62 PLA2G6 NR5A2 ZWINT IFI44 PRPH SLC25A36 CELA2A SPIB MB BANK1 ECM2 FLT3 DYNLT3
VPS13C ANPEP EOLA1 TYMS DNASE1 ABHD5 SRD5A1 CLDN15 HERC6 FAM13A CYTH4 DHRS7 TFRC GRIN1 MPP1 PCTP CEP57 TCAP NUP54 SLC33A1 GNMT IL10RA BATF CLEC5A TRPV6
PCDHGA9 SH3YL1 PKLR PGAP2 TSPO NRIP3 SPP1 ATP1B3 CST7 ETNK1 TMEM62 REG3A PRDM12 CD86 IL1RN HSD17B1 PRKCB H2AZ1 MUC6 FOLH1B SERPINI1 MPC2 NLRP3 PRMT7 SLC15A3
SPINT1 TRPV2 KIF20A SIRT3 CD300C TMEM183A PPARG FUT2 KRT36 CEP170 SYNGR1 TRIM14 CHST3 PRC1 IKZF1 SMURF2 GALNT3 RGS13 CRLF2 KBTBD4 ABCD4 MYH7 DIP2C PFKL USP18
HSD3B1 BRCA1 LYST FFAR3 POLR2H SLC30A1 ST13 VAMP8 NSUN6 CRISP2 RBBP7 HERC5 PPP3CA GRSF1 SNUPN FCER1G AMACR BCL6 UBA7 SLN KANSL2 PAGE4 ODAM TBC1D8 SRSF6
C1orf115 HMBOX1 NKX3-1 ITGAL LINC00667 NADSYN1 PHB2 THAP9-AS1 KLK3 CADM3 TRA2B MX1 VPS26A CD82 DPP4 CNTN2 SLC22A4 REXO5 CUZD1 OSBPL8 TTC31 DES PRKCI LIAS KLK13
ABI1 DNASE2B USP16 PLEKHS1 PAX5 DMBT1 ZP2 TTLL1 HBBP1 PABPC3 BCKDHB ADNP2 TARP PRCC MARCHF8 SASH3 AP2M1 PCLAF YWHAQ DIXDC1 PRSS1 MANBA IRF7 IRGC MATK
TSPOAP1 NR1I3 IL12RB1 SLC35E3 TPK1 SIGLEC7 AIMP1 OAZ1 CXCL13 GATM EIF3H TSC22D1 STAT4 RNF11 LY86 TM7SF3 RNF7 DMXL1 STEAP3 LILRA3 MSL2 IL7 OAT SIM2 PCNA
SNRPB NAGA SLC7A4 TBC1D30 ZNF586 F8 SREK1 PSMB8 PUS7L CD83 CYP3A43 GDF3 DSE EOLA2 CD9 DNMT3L KDM6A SNRPE FCMR ZNF205-AS1 SGCA PCDHA6 NMRK1 ARFGEF1 HEXB
DOK3 ENPP2 HSD11B1 IFI44L MYO1F SPON2 NECAP1 CEP68 NEIL1 IKBKG CD79B TARDBP MARCKSL1 NPTN CRISP3 FGF4 NKTR RPS6KA5 RAD51AP1 CYP2C9 TBL1XR1

Set: tylosin-tartrate
